Organism: Homo sapiens
Source: Enrichr library LINCS L1000 Chem Pert Consensus Sigs
Set type: genes differentially expressed after treatment with a drug or compound
Resource: https://maayanlab.cloud/sigcom-lincs/#/Download

Up-regulated or higher (247):
PPIF, STEAP1B, HEY1, ATG3, S100A8, SNX13, TMSB15A, HEXB, RELB, IFI16, RRP12, HNRNPL, FGF13, ALPL, CXCL3, SCGB2A1, SERPINB9, CXCL2, LRIG1, VAT1, REX1BD, MT1G, PPOX, NVL, ENOPH1,
NRCAM, SLC25A46, SERPINB4, ANKRD46, RPS27L, ARFGEF1, CDC20, KYNU, SRGN, DHRS7, FAM171A1, ACAT2, IKBKE, MAGEA1, KLF2, CCL20, SNCA, BEX3, DYRK3, FAM162A, FGFR1, CCL18, GDF15, CXCL5, CTSA,
POLR3G, COX17, PTGDS, SUB1, IMPA1, ASCL1, CHMP6, RLN1, RRS1, NETO2, ALDH1A2, ALDH9A1, MAGEA3, SFTPB, TCIRG1, LACTB2, NTRK2, ZNF232, MT1HL1, DBF4, GCLM, EPHX1, MT1F, PIK3C2B, CALML5,
ARMCX2, MAST4, SELENOP, MARCKSL1, LEF1, MNAT1, RPA3, CXCL14, RUVBL1, SCCPDH, NDUFB8, CXCL8, U2SURP, PLA1A, KRT2, SLC16A6, FABP5, MOXD1, GLDC, STEAP1, ADM, ELOVL4, NDUFAF4, WSB1, SCUBE2,
PTS, RGS13, IL6ST, FRZB, CD48, TIMM9, TCF7, KCNJ15, DCPH1, SMPDL3A, CDKN2C, ZFP36, HMOX1, VAMP1, PRR13, ARMCX6, IGFBP2, PLIN2, NTS, POPDC3, RRAS2, LXN, RIOX2, KAT2B, CD320,
CHPT1, CD1A, ID3, FCGBP, SPON2, PTPN3, MAN1C1, UCP2, DNAJA3, TYRP1, CD248, S100A7, SQSTM1, KRT23, AKR1B10, GYG1, PLXNA2, RAD23B, TUBB2A, KLHL27, TOX, CCL21, TIMM22, NAV3, TMEM106B,
SNCAIP, LRRC8B, CDKN1B, SHC1, CEBPZ, CHI3L1, MCOLN1, CLGN, S100P, STC2, CHI3L2, PKIA, IGF2BP3, HYAL1, PCSK5, LAMP5, SLC25A16, EEF1A2, HMGN3, PGAM1, MT1X, BPHL, TAX1BP1, CAPN3, TSHR,
KCNJ2, VPS28, CFI, LY96, SERPINB3, TFPI, NINL, CHRNA9, CSAD, HOMER2, BDH2, CD3D, MT1H, CCNH, S100A9, C4BPA, WDR43, ORM1, FAIM, F2RL1, CRABP1, CTSC, ELOC, RAD9A, SFTPA2,
SOD2, MT1E, MAGOHB, SELENBP1, HNMT, SCGB1D2, BIK, UCHL1, PFN2, CHST2, CP, MAP4K4, RGCC, SEC61B, RAB21, ACAA1, PXMP2, LOXL2, PSMA7, RUFY3, MDK, HAL, SIX2, ASF1A, TBC1D15,
FEZ2, AGTPBP1, HLA-DQA1, KDM5A, SPTAN1, TCN1, SOBP, RRAGD, NDUFB2, TEX10, GPR37, IL17RB, ETNPPL, DDIT3, BEX4, TGFBI, WTAP, B4GALT3, ITM2A, RABGGTB, HOMER3, HMGA1

Down-regulated or lower (247):
ABCA8, ABLIM1, ACACA, ACE2, ACOT9, ACSL1, ACTB, ACTC1, ADAMTS1, ADARB1, ADGRG6, ADH1B, ADIPOQ, ADIRF, AGR2, AMACR, AOC1, AOC3, APLP2, APOLD1, AREG, ASNS, ATF4, AXL, C2CD2,
CALD1, CCN5, CCND2, CD36, CD40, CD81, CD99, CDK19, CDKN2A, CDR2L, CILP, CKB, CLIC3, CLIC4, COL15A1, COL1A2, COL4A2, COMT, CPA3, CREG1, CRIP2, CRYAB, CRYBG1, CSGALNACT1, CST7,
CTBP2, CTNNA1, CTSZ, CXCR4, CYBB, DAG1, DEPTOR, DHRS2, DIXDC1, DKK3, DLG1, DLG5, DLK1, DPYSL2, DSE, DSTN, EHF, EIF4G3, ETFB, EXOSC4, F3, FABP4, FAM117A, FASN, FCER1A,
FGFR3, FHL1, FILIP1L, FLNA, FLRT3, FLT3, FZD5, FZD7, GADD45A, GALNT14, GALNT3, GALNT7, GDE1, GDPD5, GJA1, GPC4, GPER1, GSTP1, HIC2, HIP1, HLA-DRA, HMGCS1, HMGCS2, HMGN4, HOPX,
ID4, IFITM1, IFITM2, IFITM3, IGFBP3, IGFBP6, INHBA, INSM1, IQGAP1, IRS2, ITGAM, JCHAIN, JOSD1, JPT2, KCNN4, KDELR3, KIF5C, KLF10, KPNA2, KRT13, KRT18, KRT19, KRT8, L1CAM, LAMB1,
LAMC1, LAT2, LCP1, LGALS1, LSP1, LSS, MALT1, MAP3K5, MAP7, MBNL2, MBOAT7, MED13, MERTK, MFAP5, MICAL2, MREG, MS4A4A, MSMO1, MTCL1, MXRA7, MYO5C, NDRG1, NMT1, NMU, NOTCH2,
NR3C1, NRP1, OLFML2A, PALLD, PCK1, PCNA, PCP4, PDCD4, PDGFC, PDZK1, PERP, PHACTR2, PIN1, PKD2, PLA2G2A, PLK2, PLN, PLXNB2, POLR1D, PPARG, PPL, PPP2R2B, PRKACA, PTGIS, PYCARD,
RAB11A, RAB11FIP1, RAB9A, RAP1GAP2, RASSF2, RBP4, RCAN1, REEP1, RNASE6, RNF130, RPS6KA1, RSL24D1, RXRA, S100A14, S100A2, S100A4, SCD, SDC2, SEMA6A, SERPING1, SIRPA, SIRT3, SLC26A2, SLC2A5, SLC7A1,
SLC7A5, SLCO4A1, SMC1A, SNRPB, SNX7, SOCS2, SORBS1, SORL1, SOWAHC, SPINK2, SPINT2, SQLE, STAP2, SUN1, SUN2, SUV39H1, TARP, TBC1D16, TCIM, TFEC, TFF1, TGM2, THBS4, TMEM131, TMEM230,
TMEM43, TMEM47, TNFAIP6, TNFRSF11B, TNFRSF12A, TNNC1, TNNT1, TNS3, TOB1, TRIB2, TRIM44, TUBB6, TUFT1, TUG1, TXNIP, VAMP8, VDAC1, XYLT1, YIPF5, YWHAH, ZKSCAN1, ZNF274

Set: Aloxistatin
